Set: CPC015 MCF7 6H-cgp 57380-10.0
Species: Homo sapiens
Database: Enrichr library LINCS L1000 Chem Pert
Set type: genes differentially expressed after treatment with a drug or compound
Resource: https://clue.io/

Up-regulated or higher (13):
KDM4B, TMEM109, PTGDR, ALPG, C1orf54, PRB1, DKC1, KAZN, KRIT1, GDI2, BAX, ATAD2, ATN1

Down-regulated or lower (3):
DCTN3, ERAL1, TBP
